Organism: Mus musculus
Source: Enrichr library RNAseq Automatic GEO Signatures Mouse
Set type: genes differentially expressed between conditions of a GEO RNA-seq study

Up-regulated or higher (250):
4930523C07Rik, Abca1, Abcb4, Ablim1, Adam8, Ahcyl2, Ahdc1, Als2cl, Ankrd44, Anxa4, Arid5a, Armc9, Asb2, Asph, Atp1b1, B3gnt5, B3gnt7, Bach2, Bank1, BC094916, Bcl10, Bcl2, Bcl2l11, Bcl6, Bmf,
Bmp2k, Bnip3l, Btg2, Cables1, Calcoco1, Calr, Capg, Card6, Ccdc17, Ccl4, Ccr5, Ccr6, Cd28, Cd40, Cd47, Cd55, Cd79b, Cd9, Cdk2ap2, Cdon, Cep162, Cerk, Chst15, Clec2i, Clic1,
Cnot12, Cnr2, Coq8a, Crebrf, Crem, Crisp3, Csf1, Cxcr4, Cyfip2, Cytip, Dgkd, Dmxl1, Ebf1, Egr2, Eif2ak3, Epcam, Ephx1, Ero1b, Ets1, Fabp5, Fam107b, Fcmr, Fcrla, Fgd3, Fibcd1,
Fli1, Fosl2, Fth1, Fyb1, Fyn, Gadd45a, Gimap6, Gm8116, Gmfg, Gpr137b, Gpr171, Gprc5b, Gramd1a, Grap2, Gripap1, Grpel2, Gse1, Gstt2, Gzma, H2-DMb2, H2-Eb2, Hs3st1, Hspg2, Icosl, Ifi209,
Ifngr1, Ighd, Ighv5-4, Igkv13-84, Il10ra, Il18r1, Il1rn, Il27ra, Il2rb, Il2rg, Il7r, Il9r, Irak2, Irf1, Irf2, Itgav, Itgb3, Itpr3, Jak2, Jarid2, Kctd12, Kdm2a, Kdm7a, Klhl24, Klrd1,
Kras, Kremen2, Laptm5, Lasp1, Lax1, Lck, Lgals3, Limd2, Lpxn, Ltb, Lztfl1, Man1a, Manea, Mef2c, Mical1, Mknk2, Nbr1, Ndrg1, Neurl3, Nfkb1, Nfkbid, Nr3c1, Nr4a2, Nrgn, Id3,
Osbpl9, Otud1, P2rx4, P2ry10, Papolg, Parp8, Pde3b, Pea15a, Pecam1, Peli1, Pex13, Pik3ap1, Pik3cd, Pitpnm1, Plac8, Pnpla2, Pnrc1, Pou2af1, Pou6f1, Psd4, Psme1, Ptafr, Ptk2b, Ptpn22, Pus10,
Pxk, Rara, Rasal1, Rasd1, Relb, Retreg1, Rgs1, Rgs2, Ripor2, Rnf122, Rnf144a, Rps13-ps1, Rps15a-ps8, Rrad, Rras, Rsl1, S100a11, S100a8, S100a9, S1pr2, Sanbr, Satb1, Cd36, Sell, Sla,
Serpina3g, Serpinb1a, Serpinb6b, Sertad1, Sesn3, Sfn, Sgk1, Sh3bp2, Shisa5, Slc15a2, Slc43a3, Smim14, Snrnp25, Sorl1, Spata13, Spn, Stap1, Sting1, Stx11, Susd6, Tapbp, Tbc1d10c, Tcf7, Tfe3, Thy1,
Tle4, Tmc6, Tmem134, Tnfrsf9, Traf2, Traf3, Traf4, Treml2, Trim24, Trim34a, Trim7, Tsc22d4, Txndc16, Vat1, Vgll4, Vmp1, Vps37b, Wnt10a, Wnt10b, Ypel5, Zbtb10, Zfp429, Zfp52, Zfp827, Zswim4

Down-regulated or lower (250):
Aacs, Adam19, Adap1, Adgrg1, Aen, Agrn, Akap1, Akna, Alpl, Appl1, Arap2, Arhgef2, Arhgef3, Asns, Atic, Atp10d, Atxn1, Axl, B4galt5, Batf, BC035044, Bcl2a1b, Bcl2a1d, Bcl2l1, Bhlhe40,
Blnk, Bzw2, Carmil1, Cbx4, Ccnd2, Cd19, Cd274, Cd37, Cd44, Cd48, Cd5, Cd82, Cdca7, Cdca7l, Cdk5r1, Cdkn1a, Ciita, Cmya5, Coro2a, Cpsf6, Csf2rb, Dctd, Dglucy, Dhcr24, Dhcr7,
Dhrs3, Dnah12, Dock9, Dtx4, Dusp14, Ebi3, Elovl5, Elovl6, Enc1, Entpd4, Ercc6l2, Erdr1x, Ergic1, Fam43a, Fas, Fcrl5, Fgd2, Gimap4, Gng4, Grhl1, Grm6, Grn, Gsto1, Gtse1, H2-Q6,
H2-Q7, Havcr1, Hdac9, Heg1, Hip1, Hivep3, Hmga1, Icam1, Ifi30, Ifnar2, Ighg1, Ighg2b, Ighg2c, Ighg3, Ighv3-6, Igkv4-61, Igsf9, Ikbke, Il15ra, Il21r, Il2ra, Il4i1, Inf2, Inka2, Irf4,
Itga4, Itpkb, Jade2, Jchain, Kank3, Kcnb1, Kcnk10, Kifc3, Klf10, Klf3, Ksr1, Lipg, Lmo4, Lpcat1, Lrrc32, Lrrc8c, Lsp1, Lss, Ly75, Ly9, Lyst, Maff, Man2a2, Map3k20, Map4k1,
Mapk6, Marcks, Mcoln2, Med20, Melk, Mfhas1, Mgll, Mid1, Mki67, Mreg, Ms4a1, Mybl2, Myo1e, Myo1g, Myof, Nampt, Napsa, Ncbp2, Ncf1, Nectin1, Nefh, Niban1, Niban3, Noa1, Myc,
Nolc1, Nucb2, Pa2g4, Pacs1, Pde12, Pdxk, Pgls, Pgpep1, Phlda3, Pik3r5, Pim1, Plin3, Plscr1, Plxna1, Plxna3, Plxnb2, Mbp, Prkca, Psrc1, Ptger4, Ptprj, Ptprs, Qdpr, Rab8b, Rangrf,
Rbm17, Rbm47, Reep3, Rel, Rps13, Rps6ka1, Samsn1, Scd1, Scd2, Sema4b, Sema7a, Sfxn1, Sh2d6, Sh3bp5, Shank1, Shisa8, Siah2, Slamf7, Slc15a3, Slc16a6, Slc17a9, Slc19a1, Slc19a2, Slc25a1, Slc25a4,
Slc29a1, Slc2a6, Lat2, Slco4a1, Smyd2, Snai1, Snx11, Snx18, Snx9, Sowahc, Sox12, Spdl1, St14, St8sia6, Stat5a, Stat5b, Stk4, Syk, Sytl3, Tagln2, Tapbpl, Tbc1d16, Tent5c, Tfdp1, Tgfbr2,
Ticam2, Tlr1, Tlr7, Tmcc3, Tmem109, Tmem123, Tmem132a, Tnfaip3, Tnfrsf13c, Tnfrsf8, Trim35, Ttyh3, Ube2e3, Ubxn2a, Uck2, Vsir, Ydjc, Zbtb12, Zc3h12c, Zfp296, Zfp362, Zfp365, Zfp692, Zfp783, Zmat3

Set: Vitro-Stimulated Relfl Flcd19-Cre Rel6 GSE58971 1
Study: GSE58971
